# GSE86949 mutGCK(Y214C) Mm Islet

Organism: Homo sapiens
Source: Enrichr library Diabetes Perturbations GEO 2022
Set type: genes differentially expressed in disease samples or models against controls
Resource: https://appyters.maayanlab.cloud/#/Gene_Expression_T2D_Signatures

Up-regulated or higher (164):
SLC28A2, OIT3, INSC, REG3A, C7, SLC39A8, PADI2, ACKR1, RPL3L, ACR, SLC35G3, GLRA1, MYBPH, NPTX2, ITGAE, SSMEM1, PPEF1, PARPBP, FAM187A, HS3ST2, CYP8B1, TNFSF8, PDYN, KRT79, FGF22,
EFEMP1, FMO4, GLIPR1L1, FXYD2, TCF24, BCL11B, APOC1, ZFYVE28, CLCF1, SLC5A8, GNGT1, GP9, ZDHHC19, FA2H, FGF21, REG3G, CABP2, SGCD, INSL3, ZDHHC22, ORC1, TDRD6, RNF133, KRTAP16-1, MFAP5,
AADAT, DDI2, IDO2, NAALADL2, VSTM5, INSM2, NR1I2, FLT3, CCDC183, MALL, ADRA2C, CCR6, RSPH10B, DRC9, HRNR, FGGY, CWC22, SCT, MX1, CNGB3, GJB2, SSTR1, CLCN1, PATE2, SAXO4,
F13A1, FANCD2OS, PPP1R1B, INMT, TNFSF13, SLCO4A1, TNNI3K, CFAP157, PRSS16, SLC16A14, CRLF1, TMEM221, SBK3, SPC25, DDX3Y, KIFC1, PYHIN1, SPINK13, ABCC2, LSMEM1, ALOX12B, PRDM6, MEIOB, FOXJ1, SBSPON,
TEAD4, UTS2, BARHL1, HTR7, EDARADD, RGS14, CDKN3, PRSS22, UBE2QL1, FNDC8, GPR84, MEOX1, HOXA2, CFAP44, FZD10, ITGB1BP2, ANKRD22, HS3ST3A1, MMP7, UTY, SFTPC, NLRP3, SCRT2, SLC45A3, SSC5D,
WNT10A, SLC22A8, EPN3, PAQR6, KRT80, LMOD1, ADRA1B, BCL2L10, DRC5, CACNG2, FOXL1, GEMIN4, SGCA, SLC13A3, TREML2, ARHGAP8, SMIM9, CLEC3B, PPBP, COL27A1, PRF1, E2F8, UNC5CL, CPN2, GRHL3,
UBE2U, ZP2, RASEF, SOX1, ANO2, COLEC11, PRR19, CBLN2, ASZ1, TBC1D10C, OPRD1, CABYR, TMEM190, SYCP3

Down-regulated or lower (166):
ACAN, ADAM30, ADAMTS19, ADAMTS20, ADGRB1, ADPRHL1, ADTRP, AFP, AGTR2, ALDOB, ANGPTL8, ANO3, ANXA10, AOAH, AOC1, AQP4, AQP9, ARRDC4, ASIC5, ASXL3, ATF3, ATP12A, BAAT, BEND5, BMP8A,
CAMKV, CCDC177, CCL2, CCR3, CD247, CD36, CD5L, CD68, CDKN1A, CEBPD, CELF5, CLEC4D, CLEC4F, CNGA1, CNR1, CPLX3, CRABP1, CXCL10, CXCL11, CXCL14, CYBRD1, DLK1, DNASE2B, DPY19L2, DUSP13B,
DUSP9, EDA2R, ENDOU, ESR1, FBP2, FETUB, FGF23, GABRD, GALNT6, GDF6, GDPD2, GJB3, GPNMB, GPR132, GPR6, GPRIN3, GPX2, GRID2IP, GRIK1, GRP, HHIP, HHIPL1, HK3, HOXC5, HPCA,
HRH1, HTR2A, HTR4, IFI30, IGF2BP1, IGFBP2, IGFLR1, IGFN1, IL22, IRX6, JAKMIP3, KCNAB3, KCNG4, KPRP, LGALS3, LGI3, LINGO2, LRP1B, LRRN4, MCOLN2, MCTP2, MEI1, MEIOC, MGARP, MMRN1,
MORC1, MSR1, MYBPC1, MYBPC2, NKX6-3, NPY2R, NRL, OTC, PCDH11X, PCDH20, PFKFB3, PHLDA3, PHOX2B, PKD2L1, PLLP, POU3F1, POU4F2, PPARA, PPP1R3C, PPY, PRR16, PRTN3, PSAPL1, PTGER3, PTH2R,
PTPRCAP, RASAL1, RBP1, RBPMS2, RGS21, RORC, RSPO4, RTN4R, S100A4, S100G, SCARF2, SDR9C7, SFRP4, SH2D1A, SLC17A4, SLC2A4, SLC5A10, SLC6A19, SMIM24, SMYD1, SNX31, SORCS2, STC2, TBX15, TCF23,
TFF3, TLR5, TNFRSF8, TNN, TREM2, TRIM58, TRIM66, TSHR, TTLL6, TXNIP, UGT1A8, UGT2A3, UMODL1, UPK3B, VSTM2B, ZDHHC11

Study: GSE86949
